Organism: Homo sapiens
Source: Harmonizome dataset Carcinogenome Chemical Perturbation Carcinogenicity Signatures
Set type: small molecule perturbation
Association: gene-small molecule perturbation associations by differential expression of gene following small molecule perturbation
Measurement: gene expression by L1000 assay

Increased expression (38):
EAPP TXNRD1 HMOX1 TBX2 SRP54 UGDH CTSL CADM1 ARHGAP5 NUCB2 SCFD1 SPTSSA CHAC1 SQSTM1 DNAJB2 ABCB6 PSMA6 SLC7A11 AZU1 GCLM NQO1 SLC3A2 NUBP2 CREB3L2 TIMM22
PDIA5 PIR TMX2 FMOD BSDC1 GSR TMEM248 RBM6 GLRX ACIN1 FAH MAIP1 NR1H2

Decreased expression (29):
CD81 MSMO1 MPC2 TARBP1 SLC5A6 DHRS7 IARS2 HOXA5 BAG3 S100A4 NLRP4 ATP6V1D ISOC1 TSPAN4 RALGDS H2AC25 MIDEAS CIAPIN1 CRYZ POLG2 DPYSL2 PCCA AHCY SPIN2B ARID4B
ZNF276 RASA4 SMYD2 OXCT1

Set: CRCGN015_MCF10A.WT.HP_24H:C08
15-delta-prostaglandin-j2 0.67 um perturbation at 24 h in MCF10A.WT.HP (Carcinogenome)
